Organism: Homo sapiens
Source: Harmonizome dataset LINCS L1000 CMAP Signatures of Differentially Expressed Genes for Small Molecules
Set type: small molecule perturbation
Association: gene-small molecule associations by differential expression of gene following small molecule perturbation
Measurement: gene expression by L1000 assay

Increased expression (81):
1060P11.3, AARS1, ABCC3, ACKR3, ANPEP, AP2B1, ASNS, ATP2A3, BAG3, BGN, C1QA, C1QB, CBS, CD163, CDKN1A, CHI3L1, CRISPLD2, CYP1B1, CYP51A1, DDIT4, DDX3Y, DENND1B, DEPP1, DHCR7, DNAJB1,
DUSP5, EIF1AY, ELOVL6, FADS1, FCGRT, FTH1, GSE1, HES1, HMGCS1, HMOX1, HSPA1A, HSPA6, HSPA8, HSPH1, IER5, IGFBP3, IGHD, IL32, INSIG1, ITGB2, JMJD6, JUN, KDM5D, LDLR, LPCAT1,
LTBP3, MARCHF6, MICALL2, MSMO1, MT1F, MT1G, NBL1, NPR3, NRIP1, NSDHL, PLCB3, PLIN2, RALGDS, RHOC, SCD, SCRG1, SEL1L3, SERPINH1, SLC16A3, SLC35F2, SLC39A8, SLC75A1, SOX4, SQLE, SQSTM1,
TGFBI, TLE1, TNFAIP6, VCAM1, VEGFA, YBX3

Decreased expression (54):
LUM, B3GNT2, IFI16, TMSB15A, SGK1, SKAP2, NAV3, RPL31, CA2, ADH1B, MEIS1, PODXL, ASPH, NFIL3, EIF2S3, ARF4, PLPP1, SRSF6, HOXA5, SHTN1, NEDD9, PALMD, CCN1, LAMA3, KHDC4,
UBE2C, PTGDS, NDN, FABP4, TRIM22, KRT5, CD24, GBP1, KIF20A, BCHE, SPARC, SCGB2A1, GJA1, F2RL1, CSTA, CTSH, HPGD, ENPP2, SERPINI1, CRIP1, RAB38, MAOA, LDHB, LRRC17, GREM1,
ATP6V1D, VSNL1, TNFSF10, ZW10

Gene set: BRD-K10882151_BO2 (inhibits RAD51)_VCAP_6.0_h_40.0_um
